Gene list: Auranofin_HS-578T
Species: Homo sapiens
Database: Harmonizome dataset Tahoe Therapeutics Tahoe 100M Perturbation Atlas
Description: Auranofin perturbation in HS-578T cell line (Tahoe Therapeutics)
Set type: drug perturbation
Association: gene-drug perturbation associations by differential expression of gene following drug perturbation
Measurement: gene expression by RNA-seq

Increased expression (100):
- MT2A (metallothionein 2A)
- SERPINE1 (serpin family E member 1)
- HSPA5 (heat shock protein family A (Hsp70) member 5)
- VIM (vimentin)
- CXCL8 (C-X-C motif chemokine ligand 8)
- TM4SF1 (transmembrane 4 L six family member 1)
- STC1 (stanniocalcin 1)
- ATP13A3 (ATPase 13A3)
- NAMPT (nicotinamide phosphoribosyltransferase)
- MT1X (metallothionein 1X)
- CALR (calreticulin)
- PABPC1 (poly(A) binding protein cytoplasmic 1)
- CAVIN1 (caveolae associated protein 1)
- ITGA2 (integrin subunit alpha 2)
- YWHAZ (tyrosine 3-monooxygenase/tryptophan 5-monooxygenase activation protein zeta)
- LOX (lysyl oxidase)
- SQLE (squalene epoxidase)
- IGFBP7 (insulin like growth factor binding protein 7)
- CALM1 (calmodulin 1)
- HSP90AB1 (heat shock protein 90 alpha family class B member 1)
- PTMA (prothymosin alpha)
- NPM1 (nucleophosmin 1)
- B2M (beta-2-microglobulin)
- ANXA2 (annexin A2)
- ELL2 (elongation factor for RNA polymerase II 2)
- LDHA (lactate dehydrogenase A)
- KLF6 (KLF transcription factor 6)
- HSP90AA1 (heat shock protein 90 alpha family class A member 1)
- RASA2 (RAS p21 protein activator 2)
- POSTN (periostin)
- ARRDC3 (arrestin domain containing 3)
- EIF1 (eukaryotic translation initiation factor 1)
- TMSB4X (thymosin beta 4 X-linked)
- BZW1 (basic leucine zipper and W2 domains 1)
- TAGLN2 (transgelin 2)
- TOP2A (DNA topoisomerase II alpha)
- SMAD3 (SMAD family member 3)
- USP3 (ubiquitin specific peptidase 3)
- CALM2 (calmodulin 2)
- SPAG9 (sperm associated antigen 9)
- RIPK2 (receptor interacting serine/threonine kinase 2)
- MATR3 (matrin 3)
- ITGB1 (integrin subunit beta 1)
- YWHAQ (tyrosine 3-monooxygenase/tryptophan 5-monooxygenase activation protein theta)
- SRGN (serglycin)
- HIF1A (hypoxia inducible factor 1 subunit alpha)
- TFPI (tissue factor pathway inhibitor)
- COL3A1 (collagen type III alpha 1 chain)
- SERINC1 (serine incorporator 1)
- NFKBIZ (NFKB inhibitor zeta)
- SYNCRIP (synaptotagmin binding cytoplasmic RNA interacting protein)
- HYCC1 (hyccin PI4KA lipid kinase complex subunit 1)
- TIMP1 (TIMP metallopeptidase inhibitor 1)
- COL4A1 (collagen type IV alpha 1 chain)
- PRRC2C (proline rich coiled-coil 2C)
- ICAM1 (intercellular adhesion molecule 1)
- SF3B2 (splicing factor 3b subunit 2)
- DLG1 (discs large MAGUK scaffold protein 1)
- DUSP6 (dual specificity phosphatase 6)
- FNBP1L (formin binding protein 1 like)
- HSPD1 (heat shock protein family D (Hsp60) member 1)
- ARL6IP1 (ARL6 interacting reticulophagy regulator 1)
- TAX1BP1 (Tax1 binding protein 1)
- ZNF292 (zinc finger protein 292)
- NAP1L1 (nucleosome assembly protein 1 like 1)
- HMGB2 (high mobility group box 2)
- MARCHF6 (membrane associated ring-CH-type finger 6)
- RPLP0 (ribosomal protein lateral stalk subunit P0)
- SLC20A1 (solute carrier family 20 member 1)
- EIF4A1 (eukaryotic translation initiation factor 4A1)
- GNAS (GNAS complex locus)
- LMAN1 (lectin, mannose binding 1)
- SERINC3 (serine incorporator 3)
- MIER1 (MIER1 transcriptional regulator)
- KPNB1 (karyopherin subunit beta 1)
- KLF7 (KLF transcription factor 7)
- AGFG1 (ArfGAP with FG repeats 1)
- GRID1 (glutamate ionotropic receptor delta type subunit 1)
- CSDE1 (cold shock domain containing E1)
- IRF2BP2 (interferon regulatory factor 2 binding protein 2)
- RACK1 (receptor for activated C kinase 1)
- ADAM17 (ADAM metallopeptidase domain 17)
- GAPDH (glyceraldehyde-3-phosphate dehydrogenase)
- HAS2 (hyaluronan synthase 2)
- ARHGAP29 (Rho GTPase activating protein 29)
- PLAUR (plasminogen activator, urokinase receptor)
- HNRNPU (heterogeneous nuclear ribonucleoprotein U)
- CD59 (CD59 molecule (CD59 blood group))
- FDFT1 (farnesyl-diphosphate farnesyltransferase 1)
- SLC25A37 (solute carrier family 25 member 37)
- KDM3A (lysine demethylase 3A)
- ITGA5 (integrin subunit alpha 5)
- RPS3 (ribosomal protein S3)
- WDFY2 (WD repeat and FYVE domain containing 2)
- RRBP1 (ribosome binding protein 1)
- SERBP1 (SERPINE1 mRNA binding protein 1)
- TKT (transketolase)
- LGALS1 (galectin 1)
- MLF1 (myeloid leukemia factor 1)
- PCMT1 (protein-L-isoaspartate (D-aspartate) O-methyltransferase)

Decreased expression (100):
- IGFBP3 (insulin like growth factor binding protein 3)
- NDRG1 (N-myc downstream regulated 1)
- CDH13 (cadherin 13)
- COL6A3 (collagen type VI alpha 3 chain)
- FNDC3B (fibronectin type III domain containing 3B)
- GBE1 (1,4-alpha-glucan branching enzyme 1)
- COL5A1 (collagen type V alpha 1 chain)
- PSD3 (pleckstrin and Sec7 domain containing 3)
- KCNMA1 (potassium calcium-activated channel subfamily M alpha 1)
- EXT1 (exostosin glycosyltransferase 1)
- SPOCK1 (SPARC (osteonectin), cwcv and kazal like domains proteoglycan 1)
- ZBTB20 (zinc finger and BTB domain containing 20)
- CADM1 (cell adhesion molecule 1)
- NKAIN3 (sodium/potassium transporting ATPase interacting 3)
- TGFBI (transforming growth factor beta induced)
- RBMS3 (RNA binding motif single stranded interacting protein 3)
- COL1A1 (collagen type I alpha 1 chain)
- FBN1 (fibrillin 1)
- JARID2 (jumonji and AT-rich interaction domain containing 2)
- GOLGB1 (golgin B1)
- SEMA5A (semaphorin 5A)
- LPP (LIM domain containing preferred translocation partner in lipoma)
- PRELID2 (PRELI domain containing 2)
- TRPS1 (transcriptional repressor GATA binding 1)
- DPYD (dihydropyrimidine dehydrogenase)
- GLIS3 (GLIS family zinc finger 3)
- EGFR (epidermal growth factor receptor)
- NALF1 (NALCN channel auxiliary factor 1)
- TRIO (trio Rho guanine nucleotide exchange factor)
- ATXN1 (ataxin 1)
- ADAMTS6 (ADAM metallopeptidase with thrombospondin type 1 motif 6)
- CALD1 (caldesmon 1)
- ZSWIM6 (zinc finger SWIM-type containing 6)
- MAGI2 (membrane associated guanylate kinase, WW and PDZ domain containing 2)
- FN1 (fibronectin 1)
- PLOD2 (procollagen-lysine,2-oxoglutarate 5-dioxygenase 2)
- PDE4D (phosphodiesterase 4D)
- PDE10A (phosphodiesterase 10A)
- RUNX1 (RUNX family transcription factor 1)
- ASPH (aspartate beta-hydroxylase)
- PDLIM5 (PDZ and LIM domain 5)
- TIMP3 (TIMP metallopeptidase inhibitor 3)
- AGAP1 (ArfGAP with GTPase domain, ankyrin repeat and PH domain 1)
- IARS1 (isoleucyl-tRNA synthetase 1)
- CNTN5 (contactin 5)
- COL7A1 (collagen type VII alpha 1 chain)
- NAV1 (neuron navigator 1)
- SMYD3 (SET and MYND domain containing 3)
- FNIP1 (folliculin interacting protein 1)
- PTPRG (protein tyrosine phosphatase receptor type G)
- ACTG1 (actin gamma 1)
- STC2 (stanniocalcin 2)
- SUPT3H (SPT3 homolog, SAGA and STAGA complex component)
- ABI3BP (ABI family member 3 binding protein)
- UBE2E2 (ubiquitin conjugating enzyme E2 E2)
- DST (dystonin)
- ITPR1 (inositol 1,4,5-trisphosphate receptor type 1)
- ROBO1 (roundabout guidance receptor 1)
- AHNAK (AHNAK nucleoprotein)
- TTC3 (tetratricopeptide repeat domain 3)
- VEGFA (vascular endothelial growth factor A)
- HDAC9 (histone deacetylase 9)
- CMIP (c-Maf inducing protein)
- RPL35A (ribosomal protein L35a)
- CUX1 (cut like homeobox 1)
- ZFPM2 (zinc finger protein, FOG family member 2)
- PLEC (plectin)
- PFKFB4 (6-phosphofructo-2-kinase/fructose-2,6-biphosphatase 4)
- MAML2 (mastermind like transcriptional coactivator 2)
- P4HB (prolyl 4-hydroxylase subunit beta)
- MACF1 (microtubule actin crosslinking factor 1)
- FTL (ferritin light chain)
- COL6A2 (collagen type VI alpha 2 chain)
- VMP1 (vacuole membrane protein 1)
- EXOC4 (exocyst complex component 4)
- HIVEP2 (HIVEP zinc finger 2)
- COL6A1 (collagen type VI alpha 1 chain)
- GFPT1 (glutamine--fructose-6-phosphate transaminase 1)
- PDE3A (phosphodiesterase 3A)
- TENM3 (teneurin transmembrane protein 3)
- VCL (vinculin)
- SLC24A3 (solute carrier family 24 member 3)
- NABP1 (nucleic acid binding protein 1)
- ALCAM (activated leukocyte cell adhesion molecule)
- MAP4 (microtubule associated protein 4)
- DGKI (diacylglycerol kinase iota)
- RPS6 (ribosomal protein S6)
- F3 (coagulation factor III, tissue factor)
- EPHB1 (EPH receptor B1)
- LRRFIP1 (LRR binding FLII interacting protein 1)
- KDM4C (lysine demethylase 4C)
- MBNL1 (muscleblind like splicing regulator 1)
- KDM4B (lysine demethylase 4B)
- ZNF644 (zinc finger protein 644)
- SQSTM1 (sequestosome 1)
- VCAN (versican)
- ASCC3 (activating signal cointegrator 1 complex subunit 3)
- RAD51B (RAD51 paralog B)
- DOCK5 (dedicator of cytokinesis 5)
- IMMP2L (inner mitochondrial membrane peptidase subunit 2)
